Organism: Homo sapiens
Source: Enrichr library LINCS L1000 Chem Pert
Set type: genes differentially expressed after treatment with a drug or compound
Resource: https://clue.io/

Up-regulated or higher (52):
ANGEL2, APOA1, ARHGAP11A, ASCC1, ASRGL1, ATP6V0A1, BCLAF1, CARMIL1, CBLL1, CD44, CHML, CMTM6, CNNM3, COX7C, CTSZ, DECR2, DOCK6, DPT, DTNA, ECPAS, EID1, F3, GLO1, GTF2E1, HAVCR1,
HSPA1L, ICA1, IGF2R, IGFALS, INF2, ING1, KBTBD11, KCTD7, KIAA0319L, MLNR, NFIB, NOS2, NOTCH2, NPY, PAX4, PLXNB2, PPCDC, PPFIBP2, PPIA, PTMA, RBMS1, RENBP, SHTN1, TAF1D, TAFAZZIN,
TANK, ZKSCAN4

Down-regulated or lower (120):
ABCF1 ACTL8 AICDA ALOX12 ALOX5AP ALX3 AMDHD2 ANGPTL2 ANK1 ANXA11 AOX1 AP1S1 APOBR ARHGAP25 ARHGAP32 ARHGAP44 ARHGDIB ARPC2 ATP2C1 AUP1 BACH1 BAD BFAR BSPRY CA4
CAPRIN1 CASP3 CBR3 CCDC40 CCT8 CD47 CDKL5 CDKN1C CHIC2 CHRNG COL5A1 COL8A1 COL9A2 COPS7A CTF1 CTRL CYLD CYP27B1 CYP4A11 CYRIA DAXX DCAF8 DDIT4 DEGS1 DENR
DHRS2 DNAI2 DNAJA3 DSN1 EED EGFR EIF2B1 EIF4A1 ELAC1 FAM131B FAM149B1 FAM162A FFAR2 FKBP4 FKBPL FOXG1 FZD8 GABRA4 GAD1 GJB1 GNA12 GNAS GOSR1 GRIN2C HAND2
HIKESHI HLA-F HROB HS3ST1 ICAM3 IFNA2 JADE2 JMJD6 JPT2 KLHL21 LPGAT1 LRP10 MEAK7 MELK MNAT1 MYL9 NNT NPRL2 NREP OXA1L P4HTM PAX8 PLAAT1 PLSCR3 PLXNA1
PSMC6 PSMD2 SGCB SH3BP5 SKIC2 SLC25A14 SMIM2 SMIM8 SMNDC1 STAT3 STAT5B TCERG1 TWF2 ZNF586 ZSCAN18 ZSCAN5A ZSWIM1 ZWILCH ZWINT ZXDB

Gene list: CPC014 HT29 6H-BRD-A60245366-10.0
